Organism: Homo sapiens
Source: Harmonizome dataset Tahoe Therapeutics Tahoe 100M Perturbation Atlas
Set type: drug perturbation
Association: gene-drug perturbation associations by differential expression of gene following drug perturbation
Measurement: gene expression by RNA-seq

Increased expression (100):
- CD55 (CD55 molecule (Cromer blood group))
- FN1 (fibronectin 1)
- PDE4D (phosphodiesterase 4D)
- DPP10 (dipeptidyl peptidase like 10)
- PITPNC1 (phosphatidylinositol transfer protein cytoplasmic 1)
- IGFBP3 (insulin like growth factor binding protein 3)
- P3H2 (prolyl 3-hydroxylase 2)
- PDE3A (phosphodiesterase 3A)
- CDH13 (cadherin 13)
- BZW1 (basic leucine zipper and W2 domains 1)
- HSP90B1 (heat shock protein 90 beta family member 1)
- SMAD2 (SMAD family member 2)
- SMOC1 (SPARC related modular calcium binding 1)
- HERC4 (HECT and RLD domain containing E3 ubiquitin protein ligase 4)
- KYNU (kynureninase)
- FTH1 (ferritin heavy chain 1)
- MAP7 (microtubule associated protein 7)
- AUTS2 (activator of transcription and developmental regulator AUTS2)
- PDLIM5 (PDZ and LIM domain 5)
- EEF2 (eukaryotic translation elongation factor 2)
- CYP1B1 (cytochrome P450 family 1 subfamily B member 1)
- FNDC3A (fibronectin type III domain containing 3A)
- ATP2B1 (ATPase plasma membrane Ca2+ transporting 1)
- STC1 (stanniocalcin 1)
- PSD3 (pleckstrin and Sec7 domain containing 3)
- PLCB1 (phospholipase C beta 1)
- CUX1 (cut like homeobox 1)
- PRKN (parkin RBR E3 ubiquitin protein ligase)
- PDE10A (phosphodiesterase 10A)
- AGTPBP1 (ATP/GTP binding carboxypeptidase 1)
- ERO1A (endoplasmic reticulum oxidoreductase 1 alpha)
- ARIH1 (ariadne RBR E3 ubiquitin protein ligase 1)
- CHL1 (cell adhesion molecule L1 like)
- SFTPA2 (surfactant protein A2)
- FMNL2 (formin like 2)
- XYLT1 (xylosyltransferase 1)
- PLEKHA5 (pleckstrin homology domain containing A5)
- SLC44A1 (solute carrier family 44 member 1)
- SH3KBP1 (SH3 domain containing kinase binding protein 1)
- MAML3 (mastermind like transcriptional coactivator 3)
- LSAMP (limbic system associated membrane protein)
- RASSF8 (Ras association domain family member 8)
- PTPRM (protein tyrosine phosphatase receptor type M)
- RPLP0 (ribosomal protein lateral stalk subunit P0)
- DST (dystonin)
- LOC102724023 (glutamine amidotransferase class 1 domain containing 3B)
- RABGEF1 (RAB guanine nucleotide exchange factor 1)
- STC2 (stanniocalcin 2)
- NR4A3 (nuclear receptor subfamily 4 group A member 3)
- FAM107B (family with sequence similarity 107 member B)
- AGAP1 (ArfGAP with GTPase domain, ankyrin repeat and PH domain 1)
- NTN4 (netrin 4)
- ADGRD1 (adhesion G protein-coupled receptor D1)
- NR4A2 (nuclear receptor subfamily 4 group A member 2)
- SPTBN1 (spectrin beta, non-erythrocytic 1)
- NR3C1 (nuclear receptor subfamily 3 group C member 1)
- NFE2L2 (NFE2 like bZIP transcription factor 2)
- SOD2 (superoxide dismutase 2)
- ABL2 (ABL proto-oncogene 2, non-receptor tyrosine kinase)
- TPT1 (tumor protein, translationally-controlled 1)
- PDE7B (phosphodiesterase 7B)
- INTS6 (integrator complex subunit 6)
- TBXT (T-box transcription factor T)
- ADARB2 (adenosine deaminase RNA specific B2 (inactive))
- DOCK5 (dedicator of cytokinesis 5)
- RAB31 (RAB31, member RAS oncogene family)
- LOC112694756 (uncharaterized LOC112694756)
- SOX4 (SRY-box transcription factor 4)
- ZSWIM6 (zinc finger SWIM-type containing 6)
- OXSR1 (oxidative stress responsive kinase 1)
- DHRSX (dehydrogenase/reductase X-linked)
- SVIL (supervillin)
- ABLIM1 (actin binding LIM protein 1)
- ATP1B3 (ATPase Na+/K+ transporting subunit beta 3)
- NT5C2 (5'-nucleotidase, cytosolic II)
- IRS2 (insulin receptor substrate 2)
- RAB7A (RAB7A, member RAS oncogene family)
- DENND1A (DENN domain containing 1A)
- TOB1 (transducer of ERBB2, 1)
- SEPTIN9 (septin 9)
- ITPK1 (inositol-tetrakisphosphate 1-kinase)
- INHBA (inhibin subunit beta A)
- DGKD (diacylglycerol kinase delta)
- NFX1 (nuclear transcription factor, X-box binding 1)
- OGDH (oxoglutarate dehydrogenase)
- RPS6 (ribosomal protein S6)
- NEFL (neurofilament light chain)
- GNPDA1 (glucosamine-6-phosphate deaminase 1)
- BMP6 (bone morphogenetic protein 6)
- IER3 (immediate early response 3)
- NRXN3 (neurexin 3)
- ASTN2 (astrotactin 2)
- ATXN1 (ataxin 1)
- CRTC3 (CREB regulated transcription coactivator 3)
- SERPINE2 (serpin family E member 2)
- TIPARP (TCDD inducible poly(ADP-ribose) polymerase)
- EGR1 (early growth response 1)
- CACNA2D3 (calcium voltage-gated channel auxiliary subunit alpha2delta 3)
- CREB3L2 (cAMP responsive element binding protein 3 like 2)
- RAD51B (RAD51 paralog B)

Decreased expression (100):
ASPH TXNRD1 TMSB10 NAMPT RPS27A GRAMD1B UBC CDH11 EFNA5 TM4SF1 HSP90AB1 NRCAM PCBP2 HNRNPA2B1 NEK7 RTN4 LIMCH1 ENO1 TNPO1 TRIO NPM1 SEMA3A PTMA RPL23 PRRC2C
MCL1 NUCKS1 RPS12 EIF4A1 TOP2A PABPC1 OGA SFPQ ENAH HSP90AA1 PTGR1 MFF RPS3 MDM2 NAP1L1 RPL37A CENPF CTSC DNAJC5 HNRNPH1 PRDX1 SLC39A8 RPLP2 RBM25 ITGB1
RBM39 ANKRD28 AKT3 COL5A2 VMP1 IGF2BP3 ABCC2 ASPM SLC7A11 POLR2A SET ARHGAP29 CDC42BPA RPL26 AGFG1 GIGYF2 AHNAK FLNB HNRNPU RAI1 RPS24 ANLN SMYD3 SRPK2 NBAS
CFLAR PTEN ARL6IP1 EIF3A ATP5F1B LUC7L3 SLF1 USP9X NALF1 DIAPH3 PLCB4 BCAR3 PKM RPL9 SRGN TM9SF3 RPS29 TPM3 CRIM1 CENPE HSPD1 SMC4 GPAT3 SLC25A5 ATP13A3

Gene list: Oleic acid_NCI-H460
Oleic acid perturbation in NCI-H460 cell line (Tahoe Therapeutics)
